Set: RORC knockdown 96h A549
Species: Homo sapiens
Database: Enrichr library L1000 Kinase and GPCR Perturbations
Set type: genes differentially expressed after knockdown, knockout, mutation or overexpression of the named gene
Resource: https://clue.io/

Up-regulated or higher (300):
CACNA1G, BOK, CEBPE, MAGEL2, HYDIN, KRT31, ACTL7B, ADCYAP1R1, PCDHB1, PPP2R5B, MFN2, ZNF839, WRNIP1, CYP2R1, RHPN1-AS1, VGF, RPAP1, RDH8, SENP5, TAS2R8, MAPK8IP3, ARSD, ADGRF1, BAIAP2, BCL2,
LOC400084, RSPH6A, MCM3AP, FNDC11, ABCB11, PCDH1, CHRNA2, LOC100130331, WDR46, ZNF460, AVPR1A, PSPN, FOXE3, FLJ20712, RANBP17, DPP6, HIGD1B, CNGB3, EFHC2, LETM1, GP1BB, CADM3, CRYBB2, PEX5, VPS11,
TREML2, GEMIN7, CD2BP2, ADAM18, PFKFB2, LOC100294145, SLC35D2, DNAH9, MYL10, SLC22A6, LOC155060, SIGLEC8, TEAD3, TRAPPC6A, VWA7, PRR5L, MSI1, SEMA6C, PDX1, SIK2, FGF6, RAD52, ZSWIM8, MAB21L1, FOXO4,
AQR, RPGRIP1, SLITRK2, SHC3, ZIC4, ZNF710, OR7E24, CFAP410, GRIA4, SLC35A2, TAS2R3, PRKAA2, COX7C, RNF40, IL25, HLA-DRB6, SRF, RUFY3, SDK2, SLC18A3, CRYBB3, PHKG2, GOSR2, TREM1, URB1,
CEP43, DNAJB5, PLAAT2, CD101, ZNF783, RGSL1, DHX38, MKRN7P, TUBA3C, A4GALT, MYT1, PDE6B, MYL4, CEP250, CHRNG, MYO15A, KPLCE, TNNI3K, HRH2, KRT85, SLC24A1, IFNA6, CRACDL, OR1F2P, KREMEN2,
ARMC9, BAZ2A, FAM90A1, SMG6, OPRD1, GYPB, MTOR, ARNT, NOVA2, FBXO38, IVD, TEX13B, FBXW10B, GFOD3P, NOS1, PSG2, ASMTL-AS1, CELF1, ZKSCAN5, LRRN2, DDO, MTF1, KCNK10, SLC2A4, HOXC11,
ZNF639, ZNF696, KCNMB2, ELOA, DGCR6L, ADRB2, MPPED1, PRO2012, KLK14, CDHR1, SLC8A1, NGB, ZSCAN2, RNF14, MGAT3, H2AP, APEX2, MASP1, ZFHX2, SSTR5, SLC48A1, P2RX3, ABCC8, FAM182A, TMEM238L,
ZBTB22, KLHL35, FGF23, FAM131B, FAM66D, ABCC9, GPR50, DRICH1, MYOD1, TBX4, AMPD3, UNC93B1, MYCL, TM9SF4, KLHL1, KRT3, GABRB2, MYBBP1A, RENBP, CADM4, PKDREJ, JPH2, CDH22, ARMCX4, RHCE,
PDIA2, IRS4, HRH4, C2CD2L, ABCG4, ALX3, OPRL1, YWHAH-AS1, ERBB3, OSGIN1, TRAF6, ADAMTS7, BMP3, EMSY, GRID2, OTOF, TAOK2, SETDB1, LTB4R, MKRN3, GPR45, AVPR2, RIC3, ATP1B2, RTF1,
WSCD2, CCDC57, MED8, MIER2, TAS2R1, ZCWPW1, RPS13, TBC1D29P, MIP, CCL7, NPAP1, ICAM1, TARS2, SH2B1, KLF17P1, RCE1, LPCAT4, OLIG2, RGS7, GRIK1, CEMP1, LIN7C, LDHC, RAB40A, NGDN,
GPR32, RRH, TMSB10, GPR137, FGF5, NEURL1, KCNA4, CRYBB2P1, LOC441601, IL36R, KIF26B, POFUT2, FCGR1A, ASB1, NDUFAF5, BBOX1, FOXL1, DNAJC17, KIR2DS4, POU2F2, CEP164, CT55, ADAM11, MYO3A, EIF2B5,
SSX5, FOXP3, TP63, CUL7, PGM5, ZNF197, OR1F1, TIMP1, LOC145678, PMCHL1, CRHR1, PCSK6, KRT37, NEU2, HCG26, TCL6, TTLL5, IFNB1, KATNB1, OR52A1, ELSPBP1, DBP, GLP1R, PRKACG, ARL3

Down-regulated or lower (300):
CACNA1E, ST8SIA2, LYZL6, SLC25A36, ERG28, RAB40AL, SCAF11, UPK3A, HAND1, STEAP1B, FAM120A, DCC, AGMAT, DSTYK, BAG5, RABL3, ITGB5, G6PD, TTLL12, DTYMK, FUZ, ERVMER34-1, NT5M, NR2F6, PAPOLB,
ELK4, NIPSNAP1, MRPS16, NRBF2, ZNF480, JPT2, NAA35, TRAV8-3, SPECC1L, DNAJB12, FGF22, PDE4D, OR10C1, BCKDHB, NOX3, SNTB2, BIRC5, EFCAB11, AKAP5, TXNRD2, OGFOD2, NOL12, CTDSPL, GCAT, IARS2,
KIR2DS5, SH3GL1, PAPOLA, BLTP3B, DARS2, MAPRE3, AP5S1, PHGDH, ASCC1, ILKAP, PLEKHA8P1, NUDT21, RHBDD3, INTS7, S100A6, PRPSAP2, XPNPEP3, MVK, NPHP1, GJA5, CRY2, CORO1C, RPS3, KPNA3, MSH6,
SEMA4G, INPP5J, PKD2L2, CHMP2B, TRIM14, PPA1, CHRNA6, JMJD6, ARAP3, MAP2K2, AP1G2, GUCA1B, KIFC3, HSPG2, CNPY2, MRPL20, ETV2, BUB1, CFL1, PYCR1, CLPX, RGS3, ELP4, BRCA2, RNF8,
CENPN, RPL6, GP6, SEPTIN7, KAZALD1, AURKB, C2orf42, SPRYD7, TPX2, PRRG2, FZD8, PDE8A, ATAD5, CYREN, ATP8B3, GNA11, SIRT4, STAT2, PAK4, CSF1R, ABHD8, RPS9, CBX5, VPS37B, REPS1,
THUMPD2, PDE10A, AVP, OLA1, ICA1, C8ORF60, PRDM16, HOXC13, KIAA0586, MKI67, BLVRA, TADA2A, TMLHE, DLEU1, CARD10, IQSEC2, PIGK, ZFX, MIA2, YY1, MINDY2, RUNX2, ACP6, MFAP3, COX6B1,
SNX29P2, MLEC, RPS29, ACADS, MRPL57, OPRM1, TFG, RPL13A, TBC1D22A, ADRA1B, CENPM, DRG2, SEC61B, ZMYM2, SUV39H2, GLP2R, ZBTB43, TAPT1, KRT38, SIRT5, MTMR8, MYOZ3, LHX5, MLH3, NDUFS7,
GNB1, ATMIN, USP33, ASF1B, KRT8P12, PCNX1, FAM186A, ONECUT2, CCDC144A, LBX1, KPNA1, ABI2, MTNR1A, DBT, TPT1P8, MCM10, RPN1, CDK13, TMEM50A, PART1, IGH, TECTA, INVS, TOP3A, RARS2,
LMF2, CEP97, PRDM10, PREX2, ABCD4, TIA1, PPIA, RPL5, CDT1, NCBP1, LPAR4, MGST3, INPPL1, CHD9, S100A3, CDK17, DGKE, DPYSL2, SBNO1, KLHL22, GINS3, ITGB1, H4C6, GRK2, AGBL3,
PPP3CB, HMGXB4, PGM1, URI1, NR2C1, AGFG1, RNF38, RPL13P5, THADA, ABCC2, COL19A1, SAP30, TPM1, HOXB8, CYSLTR1, PCBD1, AZGP1P1, CCNE1, RAB14, PTH1R, LENEP, RPS16, AAR2, FRMD4A, POLDIP3,
NUS1P3, ACO2, PKN2, HNRNPM, PUF60, CACTIN, CSRP1, MBNL1, GEMIN2, TSSK1B, NPFFR1, CHST3, DYNC1LI1, RPL13, MLLT10, PTBP1, FAM174C, ATP6V0A2, GTSE1, NUBP2, VEZT, CEBPB, ZNF174, RIF1, H3C1,
TRPC1, HTR1D, HSPB1, RPL7, RPS6KB1, TPSG1, NEUROD6, CLINT1, NCAPH, TCP10L3, C16orf95, RPS20, EDA, NF2, RPL35A, ATP6V0B, CRHR2, QPCTL, ZFP64, CCDC82, BTBD7, MED18, RCAN3, GPR4, IL17RC
